Gene set: CCZ1B
Species: Homo sapiens
Database: Harmonizome dataset CM4AI KOLF21J CRISPRi Gene Perturbation Atlas
Description: CCZ1 vacuolar protein trafficking and biogenesis associated homolog B (S. cerevisiae).  (NCBI Entrez Gene Database, 221960)
Set type: gene perturbation
Association: gene-gene perturbation associations by differential expression of gene A following perturbation of gene B
Measurement: gene expression by RNA-seq

Increased expression (355):
C7orf78, NANOGP8, HTR1E, MUSK, ZNF391, PNCK, GADD45B, SELENBP1, NOMO2, LCN10, PIM3, GRIK1, C19orf47, CELSR3, PIGX, WNT2B, CD7, PTPRE, ADCK5, ZBED6, TMEM231, CTU1, DCLK2, ABCD1, BEND5,
ZNF414, GHR, TECTA, SPDYE21, FUZ, TOGARAM2, SRCIN1, MUC4, CHMP6, ZNF283, BTK, IDUA, BMP1, ZNF691, ATG9B, PHEX, SUV39H1, PITPNM3, HPCAL1, RAB19, HES7, PRICKLE3, CD19, MRO, ABCC6,
ZNF780A, FST, NAPSA, PARP9, MAGED4, RP1L1, ROGDI, SIX1, GJA5, GPR52, RASSF6, ZNF492, TRPC6, XKR9, ZNF324, TRDN, GPD1L, GIMAP4, H2BC7, SERPINF1, THRSP, CA2, CA3, PTGER2, GMFG,
FOXB1, FBXW9, ESRRB, ASB14, PPP1R1B, KCNJ2, IQCE, SH2D6, CCDC68, DUSP10, PTAFR, DPPA3, VSTM2A, CDKN2B, IL17RE, TRIM45, TRIM41, TRIL, OXCT2, MAP3K6, CFAP144, GPR34, ALX3, RD3, TAF9B,
GTF2IRD2, CEACAM1, SAXO5, NHLH1, ASB6, EMILIN2, ZNF441, EIF2S3B, DPCD, GATA1, CDKL2, CDC42BPG, CLDN15, C1orf74, KY, TMSB15C, LINC02762, C17orf114, H3C6, TMEM238L, NPIPB2, CFAP299, PLPPR2, H4C2, CFAP418,
ATOSB, SPACA9, BBOF1, TEDC1, MYORG, TMOD1, NPIPB6, PPM1M, SCART1, BBS2, AMBP, ERVFRD-1, STAR, PTPRN, GGT1, PRB4, PRB2, PCDHA3, SYNJ1, ACOT1, CTBS, E2F6, MICAL2, SMPDL3A, CES3,
KCNG2, CD79B, CIDEB, MON1A, MTMR11, RGS22, CNTFR, OPLAH, GLIPR1L2, GJD4, SPDYA, ADGRB1, OAF, A2M, ESR1, FAM162B, S1PR5, OR2A14, STYK1, GUCA1A, REC8, SLC25A35, PDCL2, ARHGAP24, IGFBP5,
RFX4, SMKR1, DKKL1, SYN1, CST6, ANKRD61, PCP4, KLF4, IL20RA, OTUB2, FBXO32, MBOAT4, NEK5, DCAF8L2, NUTM2E, MAPK15, ZNF385C, ANKRD13B, PRSS50, PDCD1, LIG4, SULT2B1, OMG, UGT3A1, OR3A2,
CYP46A1, ECE2, CALB2, SLC6A13, DRD2, EFCC1, MMAA, TMEM253, HLA-G, BCL3, BHMT, CCNA1, CNR1, DENND2D, VGF, PLA2G7, SYP, GJC3, CCDC178, SVOPL, HTR1D, PLD6, C2CD4C, C2CD4A, PCDHGA6,
C19orf44, EVPLL, IL15, SIAH3, SNCG, ART3, SPRED3, AICDA, SLC4A5, AQP11, SMIM10, ZNF112, SLC30A10, CD22, MSRB3, EFEMP2, ZNF408, AHSP, TNK1, PANO1, PPP1R3E, SLC22A5, FRMPD2, CCDC89, SAXO2,
BTBD17, GGN, EYA4, ALDH1A3, ALDH1A2, CD37, NRG2, SGK2, KRTAP13-4, SNAI2, ZFP36, POPDC2, GPR78, MIXL1, CNTN2, RGPD5, CD8B, TRPM4, RPP14, IKZF3, KCNJ11, SPX, SPN, PTGS1, PGBD4,
RNF222, ZNF536, KCNJ14, GALNT15, ARID5A, ZNF263, LRRC39, SYTL4, ENKD1, SPTLC3, FOXO6, KBTBD7, EPB41L1, TTC33, SLC66A3, NADSYN1, SLC8A1, LAMA3, STMN2, RUFY1, PSMG1, CTC1, ANG, ZCRB1, IFRD2,
ANO4, SLC25A4, AGGF1, HNRNPA3, MGAT4C, NPHP4, BCL2L11, SEPHS1, HSPA5, CFAP70, ZC3H12B, ARL8A, ZNF155, RAB3B, DDX5, MICOS10, BMERB1, ATP9B, TUBGCP2, ZNF638, PIP4P2, TCP10L, DAG1, TUBA1B, DHX29,
GAL3ST3, SLC12A8, SCAF11, RIOK3, NNAT, ACAP2, TAC4, KLHL12, PAQR8, ATXN7L3B, RAD1, MRPL17, TXN, MRPS6, NGLY1, CCPG1, TTC13, RFXAP, EFNA2, DLG4, MSL3, BET1L, OAZ1, NADK2, TTLL3,
TPK1, G6PD, PGAP3, SUSD3, CCM2L

Decreased expression (203):
PSKH1, QSOX2, BTBD6, TNFRSF8, NIT1, ZNF813, CKAP2L, MYOZ3, CARD14, PYGB, PDE6B, CD163L1, P3H1, PRSS16, ZXDB, TMEM234, CD44, TMSB15B, APOL2, LIMK1, ZDHHC19, C11orf65, RDH10, BCS1L, EIF1AD,
PLEKHM2, NOA1, MYO1H, DPYSL5, GMPPB, BSN, NR4A1, FABP6, SLC16A9, ARHGAP33, TMEM79, RTEL1, TMEM220, ERN1, RCN3, IRAK2, LMBRD2, PAPPA, B4GAT1-DT, TNNI3K, TRIM52, DDTL, ZNF337, RHBDL1, TMEM115,
LSM11, TMEM265, PLAC9, ACSL1, ZNF226, KCNQ4, CALCOCO1, UTP25, SNORC, C2orf92, PIWIL2, RPP40, PGD, TFAP2E, FEZF1, MPZL3, DHDDS, CCDC120, MYT1, GNPDA2, KIF1B, SLC27A4, TRMT1, ZSWIM6, DET1,
ANKRD29, SPAST, KCTD2, MFSD6, PSMD12, LAD1, ATG16L2, SPRY3, KIF21B, PRKCH, FMNL2, UBXN8, TRIM65, DDX49, ZDHHC16, PACSIN3, KDELR3, ARHGAP45, FAM76B, LOC730098, VPS37B, ASL, ATP7B, SLC38A7, SMIM19,
RABL2B, POFUT2, AK5, ZNF844, PTRH1, SYCP2L, ATAD3A, ZZZ3, PCSK6, ATP1A2, DSTN, FARP2, CNP, AUNIP, B3GNT5, MAST2, IVNS1ABP, ZNF486, NSUN5, CENPQ, ANXA4, WASHC5, LPGAT1, ZNF765, UBE2E1,
ELP1, UBE2F, PPM1G, PRR13, PSD3, TBC1D14, TRIB1, PUM3, TOP6BL, PLXNA1, SLC25A15, CSF2RA, ERCC6L2, PAGR1, DEPDC5, CGAS, ZNF670, FBLN1, LARP1, PPP2CB, IQSEC2, GAN, NSA2, TCF25, SH2B2,
TGS1, MYO10, AFF3, ZNF493, DDX3X, WDFY1, NUBPL, SEC14L1, AP5M1, CMPK1, COLEC12, FBXL15, TRIM4, CKMT2, HSD11B2, SLC27A1, USP2, VTA1, RNF103, UNC93B1, LGI2, SIX5, FAAP100, TBC1D17, SEC24C,
MAP4K2, HOMEZ, HEATR6, MAIP1, RRAS2, MRM3, ABCC5, YAP1, EIF2D, TJP1, R3HDM1, CIMAP3, ITIH5, ADGRG5, INSIG2, MAPK7, VPS11, RAB43, IPO13, CHID1, HDIP1, CLASP1, STX5, PYM1, BLM,
ME1, DDX1, PLD3
